Set: Lidocaine (hydrochloride)_CHP-212
Species: Homo sapiens
Database: Harmonizome dataset Tahoe Therapeutics Tahoe 100M Perturbation Atlas
Description: Lidocaine (hydrochloride) perturbation in CHP-212 cell line (Tahoe Therapeutics)
Set type: drug perturbation
Association: gene-drug perturbation associations by differential expression of gene following drug perturbation
Measurement: gene expression by RNA-seq

Increased expression (100):
VCL, GAPDH, HSP90AB1, EXT1, TLE4, AKAP12, MYH9, TOP2A, ZSWIM6, FMN1, CENPF, ARIH1, FERMT2, DPH6, LUC7L3, ACTG1, RPL3, PDLIM5, SEPTIN9, GLCCI1, FAM107B, ACTN1, LOC112694756, APP, THSD4,
THBS1, TPM1, HNRNPA2B1, MBNL1, SLC38A2, DNMBP, SPTBN1, TIMP2, HSP90AA1, TRIO, SMURF2, FNBP1, NUCKS1, PTPRK, PRKCA, SLC6A6, PTPRD, FNDC3A, ENAH, SLIT2, HILPDA, AEBP2, RPS6, VMP1, COL4A2,
SIK2, GATAD2B, DSTN, NFAT5, AUTS2, RPL23, MACF1, PTGES3, TIMP3, SMAD3, TPT1, MYO6, PACS1, HOMER1, MEIS2, CTNND1, ITPRID2, PSD3, TOP1, HUWE1, ASPH, CRH, PRKAR1A, ARID5B, BNIP3L,
AMOTL1, NDRG1, NCOR2, ARID1B, PAFAH1B1, GNAS, ANKRD11, ATP2B1, APLP2, FBXL20, YWHAZ, GPBP1, MYO1E, JARID2, RGS4, MED13, ASPM, LGR5, ACTN4, SSBP3, IRS1, BOD1L1, RPL37, NPAS2, GSE1

Decreased expression (100):
NRG1, LSAMP, GULP1, HIP1, DLC1, EGFR, COL1A1, RAI14, BCAS3, NBEA, ATXN10, ANTXR1, IL1RAPL1, CADM2, LRP1B, SH3PXD2B, SCN9A, PTGS2, RPL35A, FRMD4A, NAMPT, COL3A1, B3GALT1, ADAMTS19, CDH10,
MAML2, RBMS3, KIF5B, NME2, PTEN, PRKG1, LRCH1, YEATS2, ZBTB20, ASH1L, KLHL5, KCNIP4, RPS6KC1, ITFG1, RPS2, SLC8A1, CALU, PHLDA1, GPC5, YTHDF3, ANKHD1, KPNB1, TNRC6B, EVL, IFIH1,
LPGAT1, YLPM1, VPS54, SSB, SENP7, PRPF40A, PLCB1, SEC31A, EPAS1, PGAP1, NREP, ANGPT1, DYNC1LI2, HLA-A, HMGA2, DDX17, TMSB10, KIRREL1, NVL, MNAT1, BCKDHB, ZC3H7A, SOS1, TBCK, ATP1B1,
TBC1D5, WWP2, RBM27, NCK1, PRRX1, GOLGA4, PTPN2, NKTR, ELF2, ZNF292, MEF2A, FGF13, SPAG16, FTO, EPHA3, CXCL8, ABCC4, ANTXR2, SAMD5, DNAJB14, COPS2, ZNF814, RPLP1, SNRPN, FOXK2
